CPC014 VCAP 6H-s-250-10.0
Homo sapiens, Enrichr library LINCS L1000 Chem Pert

Set type: genes differentially expressed after treatment with a drug or compound
Resource: https://clue.io/

Up-regulated or higher (86):
- PTPN12 (protein tyrosine phosphatase non-receptor type 12)
- ZSCAN2 (zinc finger and SCAN domain containing 2)
- PLS1 (plastin 1)
- ZWINT (ZW10 interacting kinetochore protein)
- GOLGA2 (golgin A2)
- UBE2J1 (ubiquitin conjugating enzyme E2 J1)
- DHRS2 (dehydrogenase/reductase 2)
- GATA3 (GATA binding protein 3)
- PSMD9 (proteasome 26S subunit, non-ATPase 9)
- ITPR1 (inositol 1,4,5-trisphosphate receptor type 1)
- BLK (BLK proto-oncogene, Src family tyrosine kinase)
- PSMC6 (proteasome 26S subunit, ATPase 6)
- CPS1 (carbamoyl-phosphate synthase 1)
- SORBS3 (sorbin and SH3 domain containing 3)
- TRAPPC11 (trafficking protein particle complex subunit 11)
- CDKL1 (cyclin dependent kinase like 1)
- BCL2L1 (BCL2 like 1)
- APBB2 (amyloid beta precursor protein binding family B member 2)
- CYB5B (cytochrome b5 type B)
- HLA-F-AS1 (HLA-F antisense RNA 1)
- FMO5 (flavin containing dimethylaniline monoxygenase 5)
- APOE (apolipoprotein E)
- ZWILCH (zwilch kinetochore protein)
- CD8B (CD8 subunit beta)
- MNAT1 (MNAT1 component of CDK activating kinase)
- RAB11B (RAB11B, member RAS oncogene family)
- CCL18 (C-C motif chemokine ligand 18)
- RGS5 (regulator of G protein signaling 5)
- VAT1 (vesicle amine transport 1)
- CAPRIN1 (cell cycle associated protein 1)
- ASMT (acetylserotonin O-methyltransferase)
- DNAH17 (dynein axonemal heavy chain 17)
- EZH1 (enhancer of zeste 1 polycomb repressive complex 2 subunit)
- PGRMC1 (progesterone receptor membrane component 1)
- ISOC1 (isochorismatase domain containing 1)
- LSM14A (LSM14A mRNA processing body assembly factor)
- HFE (homeostatic iron regulator)
- ATP11B (ATPase phospholipid transporting 11B (putative))
- AP3S2 (adaptor related protein complex 3 subunit sigma 2)
- CD7 (CD7 molecule)
- CRCT1 (cysteine rich C-terminal 1)
- BACE2 (beta-secretase 2)
- ZSCAN18 (zinc finger and SCAN domain containing 18)
- AURKA (aurora kinase A)
- REX1BD (required for excision 1-B domain containing)
- PUDP (pseudouridine 5'-phosphatase)
- CYP2A7 (cytochrome P450 family 2 subfamily A member 7)
- DYNLL1 (dynein light chain LC8-type 1)
- CALM1 (calmodulin 1)
- AMDHD2 (amidohydrolase domain containing 2)
- ARFIP1 (ARF interacting protein 1)
- ZSCAN5A (zinc finger and SCAN domain containing 5A)
- DSCR4 (Down syndrome critical region 4)
- ATP2B2 (ATPase plasma membrane Ca2+ transporting 2)
- ZSWIM1 (zinc finger SWIM-type containing 1)
- ASPN (asporin)
- ARID5B (AT-rich interaction domain 5B)
- PRB1 (proline rich protein BstNI subfamily 1)
- TRAPPC6A (trafficking protein particle complex subunit 6A)
- C2 (complement C2)
- HEXA (hexosaminidase subunit alpha)
- TIPARP (TCDD inducible poly(ADP-ribose) polymerase)
- BTG3 (BTG anti-proliferation factor 3)
- RAB3GAP1 (RAB3 GTPase activating protein catalytic subunit 1)
- DNAJC4 (DnaJ heat shock protein family (Hsp40) member C4)
- CCDC144A (coiled-coil domain containing 144A)
- NCK2 (NCK adaptor protein 2)
- IGFBP1 (insulin like growth factor binding protein 1)
- WWC2 (WW and C2 domain containing 2)
- GAPDH (glyceraldehyde-3-phosphate dehydrogenase)
- SLC25A14 (solute carrier family 25 member 14)
- DDIT4 (DNA damage inducible transcript 4)
- EXO5 (exonuclease 5)
- FAM184A (family with sequence similarity 184 member A)
- ARHGAP25 (Rho GTPase activating protein 25)
- RASGRF1 (Ras protein specific guanine nucleotide releasing factor 1)
- EDA2R (ectodysplasin A2 receptor)
- GPR161 (G protein-coupled receptor 161)
- CYLD (CYLD lysine 63 deubiquitinase)
- MARS1 (methionyl-tRNA synthetase 1)
- CASP10 (caspase 10)
- STMN1 (stathmin 1)
- RASA1 (RAS p21 protein activator 1)
- CRYGA (crystallin gamma A)
- PTK2B (protein tyrosine kinase 2 beta)
- PIGH (phosphatidylinositol glycan anchor biosynthesis class H)

Down-regulated or lower (48):
- PLEKHH3 (pleckstrin homology, MyTH4 and FERM domain containing H3)
- SYNRG (synergin gamma)
- GM2A (ganglioside GM2 activator)
- NUDT7 (nudix hydrolase 7)
- REEP5 (receptor accessory protein 5)
- TGM1 (transglutaminase 1)
- ICAM3 (intercellular adhesion molecule 3)
- SMNDC1 (survival motor neuron domain containing 1)
- FTSJ1 (FtsJ RNA 2'-O-methyltransferase 1)
- FGFR3 (fibroblast growth factor receptor 3)
- SKIC2 (SKI2 subunit of superkiller complex)
- CRISP3 (cysteine rich secretory protein 3)
- AKT1 (AKT serine/threonine kinase 1)
- PSMG1 (proteasome assembly chaperone 1)
- GYG2 (glycogenin 2)
- PPP1CA (protein phosphatase 1 catalytic subunit alpha)
- COLGALT2 (collagen beta(1-O)galactosyltransferase 2)
- RBM6 (RNA binding motif protein 6)
- CDKN2D (cyclin dependent kinase inhibitor 2D)
- AP1S1 (adaptor related protein complex 1 subunit sigma 1)
- NR5A2 (nuclear receptor subfamily 5 group A member 2)
- B4GALT7 (beta-1,4-galactosyltransferase 7)
- HLA-DRA (major histocompatibility complex, class II, DR alpha)
- MTERF3 (mitochondrial transcription termination factor 3)
- ALCAM (activated leukocyte cell adhesion molecule)
- SPAG7 (sperm associated antigen 7)
- CRK (CRK proto-oncogene, adaptor protein)
- BEX4 (brain expressed X-linked 4)
- MVB12B (multivesicular body subunit 12B)
- COCH (cochlin)
- IFRD1 (interferon related developmental regulator 1)
- CPOX (coproporphyrinogen oxidase)
- IREB2 (iron responsive element binding protein 2)
- AKR1C1 (aldo-keto reductase family 1 member C1)
- ELK4 (ETS transcription factor ELK4)
- CALU (calumenin)
- ACRV1 (acrosomal vesicle protein 1)
- CEMP1 (cementum protein 1)
- BABAM1 (BRISC and BRCA1 A complex member 1)
- ATP5F1C (ATP synthase F1 subunit gamma)
- LHX1 (LIM homeobox 1)
- NUP133 (nucleoporin 133)
- DSP (desmoplakin)
- TRIO (trio Rho guanine nucleotide exchange factor)
- MAGI1 (membrane associated guanylate kinase, WW and PDZ domain containing 1)
- TCEA2 (transcription elongation factor A2)
- ITGBL1 (integrin subunit beta like 1)
- RPL39L (ribosomal protein L39 like)
